# Cell-essential genes in HCC95

Organism: Homo sapiens
Source: BioGRID ORCS
Library: Avana (CRISPRn, knockout, Cas9)
Format: Pool, negative selection
Genes scored: 17670
Analysis: CERES
Hit criterion: Score.2 (FDR) < 0.05
Study: Meyers RM (2017), PMID 29083409

To identify gene hits at an FDR < 0.05, ORCS estimated FDRs for the CERES Avana dataset using customized gold-standard positive and negative sets of genes. The custom positive set included genes essential in at least 90% of cell lines in both the CERES Avana dataset (PMID:29083409) and the 10 lines included in Bertomeu et al. (PMID:29038160). The custom negative set included genes essential in zero cell lines from one of the two datasets and in <=10% of the other dataset.

Hits (1754):
RAN, PSMD7, BUB3, POLR2L, MYC, TBC1D3C, EEF2, AIRIM, RPL12, POP5, YRDC, RPS20, WDR82, COPB1, RPL37, PSMB6, PCNA, CDCA8, TXNL4A, RPA2, SYS1, CCT3, PSMA3, YARS2, LSM2,
EIF3G, ESPL1, UTP4, RPP21, PSMD6, CDC16, RPL23, FARSB, EIF2S1, CDC123, MMS22L, RPS13, PSMB4, NIP7, SNRPF, SS18L2, ATP1A1, RRM2, CDC45, MARS2, H3C15, RNPC3, PSMB3, CRKL, RPS11,
CHAF1B, WDR43, NOL10, PSMG4, SF3A1, POLR2I, RPL11, PFDN2, RBM8A, SNRPD1, POLR2B, PRPF38B, GINS2, DYNLRB1, SARS1, XAB2, TRMT112, INTS3, XRCC6, POLR3A, SFPQ, NUP43, SCAP, DPAGT1, POLR3K,
TUBB, VPS25, DONSON, DTYMK, SBDS, RNGTT, MED30, SF3B4, PSMD14, RUVBL1, KIF11, TAF1C, POLR3H, PSMA5, PLK1, PAFAH1B1, DDB1, ARIH1, PSMA6, WEE1, POLR1C, CDC5L, CENPW, RFC2, RSL24D1,
COPA, CCT4, RPLP2, DBR1, WDR18, RPS6, TBC1D3H, RRM1, ZBTB11, SNRPE, ADSL, RACK1, SNRNP200, SNRPB, SF3B3, CDK1, COPS6, UTP15, OSGEP, PSMA1, AARS1, ATP6V1A, INTS11, DDX49, RPL32,
YARS1, MIS18A, SNAPC5, NCBP2, CLTC, NEDD1, SPC24, KPNB1, RPL4, SNRPA1, PRPF8, ATP6V0C, CDC27, ATP6V1G1, LRR1, NELFB, GEMIN5, SRSF2, PRPF31, PHF5A, FAU, KIF18A, DUT, CPSF1, PDRG1,
CRCP, RPA1, ELOB, ETF1, PUF60, RUVBL2, POLR2J, GINS1, RACGAP1, PDCD11, RPS28, ATP6V1B2, RPL27, RPS29, UBE2M, TINF2, VCP, SOD2, ANAPC11, RPL10A, YJU2, DHX37, RPL8, CTCF, THAP1,
SMU1, LONP1, NUDT21, MRPL33, TAMM41, DHDDS, POLR3B, PTPN23, ATP6V1F, SNAPC1, RPS19, TUBGCP2, SF3A3, DTL, CIAO1, DNAJC17, RPS9, MASTL, PCBP2, TSR1, NACA, SAE1, EIF3CL, PRPF19, WNK1,
TCP1, CDK7, ANKLE2, UBR4, PSMD4, GGPS1, SF3B5, HSPE1, EIF2B3, RPL9, CDC20, LUC7L3, TBCB, RPP40, PGD, WDR75, NOL9, POLR2D, SF3A2, TOP2A, DDX56, ST20-MTHFS, RPN1, RPAIN, SEC13,
H2BC11, HAUS1, CHERP, POLR1A, HNRNPC, SEC61A1, RPL24, SF3B1, PELP1, PSMA7, PSMA2, ZMAT2, EMC3, TANGO6, TOMM22, PWP2, FBL, POLR2E, CFAP298, SNRPD2, LYRM4, MTREX, PPWD1, RMP64, NUP93,
TARS1, UBL5, KTI12, LSM7, CHMP6, NOC4L, GUK1, ZNHIT2, SNRNP25, PMF1, NAA15, NOB1, ARMC7, CIAO3, GSPT1, AFG2B, CKAP5, SRSF7, MED11, BUD31, RPL18, EIF1AD, PPP1R8, DDX41, SF1,
ELP6, TRIAP1, NOP58, RPL27A, NFS1, RPS25, GPN2, PMPCA, SRBD1, PCBP1, CAPZB, PRELID1, PSMC3, EXOSC6, RPL14, RPL5, TIMM10, CDC7, RCC1, HSPA9, UTP3, TRNT1, ZPR1, XPO1, POLR2C,
URB1, CHMP5, PFDN1, EIF3A, CPSF4, NOC3L, RBM22, SYF2, MARS1, HDAC3, TAF6, RPS16, DMAP1, QARS1, U2AF2, TTC27, POLE, MAK16, MRPL21, UTP20, NUS1, DDX55, EIF5, CCT2, NCAPG,
IMP3, MTOR, RPL7, SOD1, SUPT5H, HEATR1, GPN3, CHCHD4, HNRNPU, KANSL3, PPP2R1A, WDR74, MTBP, RPS24, NEDD8, EIF3I, RPL26, ELP1, MRPS21, EIF3E, ZNF207, DDX47, IK, MED8, DNM2,
ANAPC2, HAUS5, HARS1, DYNC1I2, COPS5, POLD3, MRPL18, RRS1, HSD17B12, EIF3B, HNRNPK, VMA22, ISCU, TRAPPC1, SUPV3L1, TOMM40, SLC7A6OS, SAP18, PRMT5, POLR2A, DCTN6, DAD1, PSMC5, BIRC5, NUTF2,
RBM25, SRSF3, DDX23, PRC1, NCBP1, GTPBP4, DYNC1H1, PRPF3, IPO13, ELP3, RFC3, CLNS1A, GINS3, ALG2, NUP85, PKMYT1, MAD2L2, PSMD13, POLR2F, PAK1IP1, PPP1R12A, UBTF, CDC23, DHX33, PSMD3,
WDR77, SNAPC2, PRPF38A, NOP56, TLN1, U2AF1, GPS1, ARCN1, CHCHD1, CNOT3, TIMELESS, FNTB, MCM2, CHEK1, EXOSC8, COPB2, MAT2A, CWC22, ORC6, THOC7, CYC1, LTO1, BYSL, CSNK2B, DNM1L,
EIF3D, SON, MNAT1, TMED7, SRP54, RPL17, RPL31, TPX2, SAP30BP, NOL6, CMPK1, SDE2, CHAF1A, PMPCB, CHMP4B, DHPS, PDCD2, TSG101, AK6, CRNKL1, RPLP0, MCM7, RPS12, TONSL, RABGGTB,
CDCA5, RPS3A, PABPN1, INTS6, CIAO2B, SNU13, FARS2, ARL2, FOXD4, SNRNP27, OIP5, TRAPPC8, ANAPC4, MVK, PPA1, RPL36, RPE, PLA2G10, IMP4, SLC39A7, ZMAT5, ELP5, KARS1, RPL13, INTS9,
RBBP6, USP5, SUPT6H, NOP2, NARS1, MRPL53, RPAP1, EIF6, DARS1, SASS6, RPS8, CCNA2, PSMA4, C19orf53, INTS7, RRN3, NOP9, RIOK1, MED26, RAE1, TXN, PIK3C3, XPO5, LETM1, RPL3,
POLE2, SNW1, CENPN, RPS17, HNRNPM, FCF1, GTF2B, EFTUD2, RSL1D1, PPP6C, MRPL4, NAPA, RPS18, NOP16, ACTL6A, KRR1, SNAPC3, HYOU1, PSMC6, NDUFS5, FAM86B1, CCND1, FMC1-LUC7L2, CENPT, HSPA5,
NUDT4, EMC7, XRN2, POLR1H, CENATAC, DHX8, ILF2, PRIM1, ILF3, WDR5, YKT6, FDPS, DPH3, ACTR2, TERF2, AURKB, KCMF1, RTCB, BCAR1, RBM17, KIF23, ROMO1, CHMP2A, SMC2, CLP1,
SPC25, COPZ1, MRPS12, RAD9A, WDR12, EIF3M, CNIH4, RBBP5, YJU2B, PSMG3, PSMD1, ERH, RHOA, CEP43, WARS1, EIF4A1, IPO9, KRI1, TKT, EXOSC10, FIP1L1, CDT1, PPP4C, RGPD6, RPS14,
TRAPPC3, HIRA, MTPAP, MRPS5, SMARCB1, CIAPIN1, PARS2, RPS15A, BRD4, BUB1B, H2BC13, LSM3, RPS27A, ATP6V0B, LRPPRC, SRP72, H3C13, VHL, TARS2, MRPL49, EIF2B2, ALG11, NSF, UQCRFS1, JAZF1,
SPOUT1, DHX15, NRDE2, SRSF11, POLR1E, ACTR6, DBF4, CSTF3, MRPS11, DCTN5, SSRP1, GTF3A, TOP3A, NAA50, MRPL16, METTL16, COA7, COPS3, TRAPPC4, CACTIN, NIFK, IARS2, PPP1R2, H2AZ1, PRMT1,
WBP11, CTU2, EXOSC4, VPS41, EPC2, MRPL57, STAMBP, SNRNP70, IARS1, UBE2N, ATP5ME, CPSF6, TRRAP, GNL2, BAP1, PSMB5, SSU72, EIF3F, PPA2, SMC4, IPO7, ECD, RPS2, ATP2A2, TPR,
RPL7A, PAM16, CDC37, CDC40, CDIPT, EIF4A3, PSMB2, PRORP, TRAPPC11, BMS1, COPE, PES1, RAD21, USP36, GMPPB, MCM5, WDR55, DDX10, MRTO4, CENPA, POLD1, UBA3, OR4F4, FBXO5, BUD23,
HYPK, PPP2CA, SNRPC, RPS3, HAMP, SHQ1, BIRC6, ACO2, ECT2, ATP5F1B, MPHOSPH10, SCFD2, KEAP1, TUT1, RPL19, EARS2, ANAPC5, POLR1F, NRBP1, CINP, NDOR1, ALG14, POLR2K, SYMPK, SRP14,
RPS15, MRPL10, PFDN6, TAF7, RIOK2, BRIX1, MFAP1, GRPEL1, ACTR8, GTF3C6, BRF2, COX7C, COPG1, TMA16, URI1, RPS23, ALG1, CUL1, RABGGTA, SEH1L, DNAAF10, EP400, KAT8, PMVK, DDOST,
PHB1, PTCD3, TARDBP, CDC42, DDX54, NVL, CPSF2, COG3, PELO, UBE2I, RBM19, TUBGCP4, MRPS16, CENPK, LSM4, CHORDC1, PPP1R10, TFRC, MRPL55, RRP12, MRPL43, TOE1, LSM8, ZNG1B, MRPS23,
BRF1, DDX18, CPSF3, SACM1L, NOP53, UBA2, NHLRC2, ISY1, PPAN, GET3, GPHRA, GPN1, EWSR1, METTL14, MRPS6, NSMCE3, TIMM17A, PPP1R11, CAP1, RPIA, PLRG1, CDK9, TRAIP, TICRR, RAB6A,
UBAP1, HNRNPH1, IPO11, CYCS, HEMK2, MLST8, AP2S1, NAE1, MOG, EMC1, WDR3, WDR7, PCF11, NUP98, SBNO1, PRPF6, TPI1, CMTR1, MOCS3, ATP5F1D, MRPL14, HSPD1, NOP10, RBX1, MED6,
TIMM13, MIS18BP1, MRPL34, ABHD11, INTS4, ILK, RFT1, PAF1, PLK4, PTK2, POTEG, GTF2A2, MVD, RPA3, COX17, ZNHIT6, AARS2, MRPL15, ATP6V1E1, VPS51, PAXBP1, PPP1R7, KIN, RPL34, PTPMT1,
HARS2, THOC5, EIF2B1, CCNH, CDC6, TOMM20, NCAPD3, RBM39, PRPF40A, SMN2, PSMD2, NFYC, INCENP, PSMG1, AFG3L2, INTS5, EXOSC2, POLR3E, PDAP1, SARNP, ELAC2, TRPM7, NBAS, TUBGCP5, SNRPG,
ISCA2, NUP205, DENR, TBCA, DCTN3, TUBG1, PSMD12, RPL15, RNMT, MED17, WDR1, SMC3, RPL6, POLR2G, UPF1, ALG1L1P, VPS13D, NMT1, HINFP, RPAP2, RBM42, SF3B2, EXOSC7, CSE1L, PKM,
ATP5F1C, RPP14, CARS1, RPAP3, MSTO1, PABPC1, NLE1, MYBBP1A, NBPF3, UBE2L3, MRPL9, HAUS6, NDC80, GEMIN4, SNRNP40, CUL2, COPS4, AHCTF1, RPL35, CCDC59, PPAT, PSMB1, METTL17, ATL2, IFITM3,
KRABD5, SNAP23, AHCYL1, MRPS14, NAPG, SCFD1, RRP15, TICAM2, POLA2, CCAR1, GRSF1, RRP7A, CCT5, USP19, NDUFB7, PYROXD1, PI4KA, RPP30, RANGAP1, MED22, SNRPD3, UQCRH, AQP7, NDUFB4, TERF1,
PCID2, MRPL39, NMD3, RGP1, VIRMA, PWP1, TNPO3, RPL18A, POLR3D, LSM6, EBNA1BP2, ZC3H18, MRPL12, CTPS1, ZNF830, ELL, MRPS34, INTS1, MDN1, GFER, CARS2, NUDC, MRPL35, RBM48, LINC03124,
UTP11, H2BC14, TEN1, NCAPG2, SARS2, GOLGA8K, OR11H1, RIC1, RAD51D, TSPYL5, TBCC, SMG6, CRIPTO, RPUSD3, PTPA, SCO1, SEM1, ATP1B3, TSEN2, GEMIN6, MST1, GARS1, COQ4, AURKA, CTNNBL1,
SRFBP1, MRPS22, MRPL32, VPS33A, SNRNP35, SLC25A3, NSA2, POLR3F, GGTLC2, RBAK-RBAKDN, KATNB1, ARGLU1, NPIPA1, BCLAF1, HSCB, PPIL1, H2AC12, YPEL5, DDX24, COPS8, DDX51, SMG1, PMM2, AKIRIN2, LARS2,
ADAT2, RABIF, FNBP4, GAPDH, RTF1, H3-3A, EIF2B4, SNF8, GTF2E1, HJURP, RFC5, TOPBP1, MRPS10, CDAN1, LCE1C, ALDOA, VPS18, KAT5, GNB1L, THOC3, RNPS1, STRAP, VARS1, WTAP, WDHD1,
ANKRD20A2P, UBR5, BOP1, TNS3, EXOSC3, SCD, NAA25, RPLP1, TSLIG3B, MRPL45, EIF3H, SUCO, MCM4, VARS2, NUP214, NUP88, NOTCH2NLA, SRP19, SART1, CNOT1, PRELID3B, UBA5, MMS19, TIMM44, UROD,
PGS1, NUP54, GET4, UFM1, DHX16, SLU7, DR1, AQR, ZNG1C, UFD1, CCT8, NUP62, NXF1, TUBA1C, LAMTOR2, ANKRD11, AFG2A, CTDP1, RBBP4, B3GNT3, MCMBP, H2BC6, WWTR1, DNAJC11, SRSF1,
ESF1, PTAR1, RBM14, EPRS1, RRP9, MED4, NHP2, GTF2H1, CNOT9, DDX42, QRSL1, SEC61G, SUGP1, TXNRD1, SUPT16H, IMPDH2, POC1A, VPS28, TSEN54, MRPS18B, GTF3C2, ADPGK, VPS37A, MRPL17, PNPT1,
MRPS24, NOP14, MRPL3, SUGT1, GATC, TBL3, PPIL4, ZNF574, ZNF763, GMPS, NUP133, AHCY, MRPS31, PSMG2, GRB2, SRRM1, NUP160, GTF2H4, GOSR2, MRPL38, PDE4DIP, CCNB1, YY1, EIF5A, URM1,
COG2, NOLC1, POLD2, RPL37A, CCDC174, NUP155, EIF4E, RARS2, ABCF1, DDX11, NBPF11, YEATS4, PPP4R2, BORA, PI4KB, ASF1B, ZFP69B, ESS2, ZNF492, EIF4B, BCAS2, SRPRB, CENPP, TAF5, GBF1,
MCM6, DHFR, USPL1, LSG1, NFE2L2, BANF1, USP10, WDR24, RPF1, LIMS1, SNIP1, PHB2, ERCC2, MRPL27, NDUFA6, GCN1, RPN2, PET117, CSTF1, ATRIP, KANSL2, ARPC4, BUB1, AGAP6, VPS45,
FLII, TTC4, SNAPC4, DNAJC9, ABCE1, COX18, RBM28, METAP2, DCLRE1B, SMG5, RCL1, TTC1, CEP131, COQ2, ATIC, PFN1, PRKRA, THAP11, GET1, NAT10, CHD4, TSLIG3C, MRPL41, ITGB1, UQCC2,
HSPA14, XRCC3, RCC1L, SURF6, GTF2F2, SGO1, NOL12, PTCD1, NDUFS2, PYM1, METTL3, SART3, ERBB3, GINS4, TTK, SETD1A, TFAM, SENP6, MRPL54, RHOQ, EAF1, HECTD1, INS, FXN, GFPT1,
RPF2, POLR2H, MRPS27, NDUFAB1, COG4, C1QBP, MRPL2, CFAP20, IFITM2, WDR46, PPIA, ZNF407, TUBGCP3, MRPL46, CLSPN, TMEM258, EXOSC9, SNUPN, SKIC8, ICMT, PSMD11, TIMM23, GSTT2B, ANAPC1, GLMN,
TAF10, PREB, SETDB1, STRIP1, MYO1H, 729574, NUF2, PRRC2A, UQCR10, MBTPS1, SSR2, RTTN, EEF2KMT, OSTC, COPS2, UQCRC1, ATP5F1E, PPP1R15B, ZNF253, METTL1, U2SURP, NSMCE1, POLR1B, NBPF15, GPI,
OLFML3, ISG20L2, ANKRD49, OR4K1, ANLN, KDM2A, LAMTOR4, ZNHIT3, MTRNR2L8, SRSF10, ZBTB35, RMI1, PDCD6, GNPNAT1, ARPC3, ANAPC13, KXD1, LPAR2, PIK3R4, ACTB, MRPL24, NCAPH2, PSMB7, NDUFAF3, MRPS25,
ANAPC15, DLST, GTF3C1, ACTR10, H2AC13, SREBF1, PSMC1, NELFA, NOL7, PPIE, KLC2, GRWD1, NUBP1, TRNAU1AP, NR2C2AP, ATP6V1D, MCM3AP, OR1D2, FAM32A, RAD17, SPCS3, GEMIN7, PPP2R3C, TRAPPC5, CEP97,
AP2M1, SRCAP, RPTOR, CRLS1, ANKRD36, NPLOC4, EXOSC5, UNC45A, ACTG1, SDHD, COASY, USP7, NRF1, H2BC4, SPATA31A6, RTRAF, ENO1, SLC35B2, TMEM107, ACTR1A, HMGN2, USP8, MYBL2, MRPS28, MRPL20,
FARSA, TWNK, ABCG1, TPM4, SFSWAP, PSMD8, FAM25G, DOHH, SETD2, SKA3, H2AC4, HNRNPR, PGPEP1, SEPHS2, UTP18, MCM3, ARGFX, NDUFA2, COX5B, SRF, CACNB3, ITIH4, MAD2L1, RAD51, SDHC,
VPS37C, H2BC3, GAR1, YBX1, MRGBP, COX6A1, MAX, ING3, RPRD1B, ERBB2, ARF1, OR1E2, NFKBIE, TUSC2, NCAPH, NDUFB6, RPRD2, MFN2, C9orf78, TNNT2, MTG2, FAM120A2P, TP63, PDCD6IP, PSMC2,
ARFRP1, CFD, ZNF676, RPS27, COX6C, DHX36, MANF, RRAGA, CCDC86, AURKAIP1, ATF4, METAP1, NPAT, PRPF4, BDP1, TPT1, GALP, H2AC20, MRPS18C, CFDP1, CHMP7, POP4, CDK11A, PHAX, TAF8,
ZNF687, TXNL4B, TSFM, NDUFA10, STX18, UBE2D3, BORCS8, SDHA, SKP1, MRPS18A, GLRX5, CHP1, ANAPC10, TTI2, SMNDC1, MRPL28, VPS54, TIPIN, ATR, TFB1M, SDHAF2, HCRTR1, H2AC6, PFDN4, FRG2,
BANP, HSPE1-MOB4, TFDP1, EEF1B2, EXOSC1, HSP90B1, FASN, FNTA, MED29, NDUFA11, CFL1, RTF2, DAP3, CBLN1, RFK, LARP1, MRPL22, DSN1, RPL28, UPF2, MRM2, PPARGC1B, RPS5, NOC2L, KIDINS220,
RRP1, GPR61, PDHX, YAE1, RPL38, TOR2A, ACACA, RPL41, COX10, DHODH, OR4F21, NAF1, RBBP8, NAA20, SIN3A, NDUFAF1, DARS2, SLC25A26, SPCS2, PSME1, PAICS, TCERG1, TBCD, GTF2A1, NUCLEOLIN,
DOLK, TEDC1, ELP2, PYURF, CHMP1A, COG8, PNKP, TEX10, LENG8, TBP, RPL23A, COQ5, DDX20, SNRNP48, TFIP11, URB2, ZCRB1, CAD, BTN1A1, HMGCS1, NOS1AP, RPP38, CPOX, DDX59, TRIT1,
RANBP2, TGFBRAP1, GJA3, XPR1, FCGR1BP, TIMCC, UQCRC2, DRAP1, TUBGCP6, THG1L, VPS72, MAU2, LAMTOR3, UBC, DDX1, RSRC2, HAPLN2, TBL1XR1, PRKRIP1, KCNJ4, ZNF559, MED9, SIX3, MED18, HLA-C,
ADRM1, HAUS3, USF2, POU5F1B, NOPCHAP1, PNO1, SLC7A5, CSNK1A1, GTF2E2, SUMO2, H2AC8, UNC50, FJX1, RAC1, MRPL23, MRPL1, PFDN5, PRSS50, SEC61B, TYMS, DRG1, THAP12, HNRNPL, PALM2AKAP2, PPP1CB,
ATP6V1C1, VOPP1, TTI1, ZC3H8, RNF168, DLG1, SELENBP1, CENPH, ATP5MF, XRCC5, WARS2, ZNF317, NAA35, DDX5, HSF1, DDX19B, EEF1A1, TRMT10C, COG7, JTB, CDC73, WDR83, KCNA10, TAF1B, ZNF442,
CPAMD8, PDCD5, CCNK, POLRMT, ZNF816-ZNF321P, ZNF468, RPL17-C18orf32, PDPK1, TROAP, UBQLN4, TEAD3, NDUFB8, STIL, DDX21, C1QTNF4, YJEFN3, KRTAP4-2, SRRT, RBM5, OR7A17, STON1-GTF2A1L, UTP23, OR2T5, PIGH, GOLGA6L1,
PGAM1, SF3B6, DPH6, DDX27, PABIR1, STRN, SEC16A, NUP153, DNAJC8, SMARCE1, STIMATE-MUSTN1, SPTSSA, SUDS3, NUBP2, CEP135, SAMM50, XRN1, VPS52, EEF1G, COA6, TMEM82, COL7A1, SAMD4B, HAUS4, ZFP36L2,
CCNL1, CS, TIPARP, NSD1, SPTLC1, GNL3, TP53RK, SDC1, CA7, USE1, RPS7, HAX1, RPL36AL, PPIL2, AAMP, ZNF24, NDE1, C1D, NDUFB10, LARS1, TIMM9, TIMM29, MINDY2, POP1, LSM5,
PSMC4, CTR9, OR6F1, MEPCE, RPSA, SNRPB2, ACLY, TMEM242, LST1, LIN54, GOLGA8N, FDXR, ZSWIM7, RUMY2, CLASRP, ENSA, KIF2C, YTHDC1, DMRTA2, COX15, EDC4, GTF3C5, ZBTB17, WDR88, SRP68,
TBC1D28, MEN1, DPF2, CUL7, RBSN, COX11, VPS35, NUP107, AMFR, ZNF133, ACTR1B, PITX1, CEP68, TSEN34, TVP23C, SMIM7, CD164, VMA12, POLG2, ATXN7L3, IGSF5, MRE11, ACIN1, PRAMEF5, SPDL1,
NDUFAF8, SDAD1, TRIM49C, TAPT1, ITGA3, ST20, EIF4G2, FAF2, AAAS, OTX1, ADGRF5, GUCA2A, CHTOP, H2AC14, FBLIM1, ANKRD54, MYADM, NDUFS1, HS6ST1, NAT8, AMD1, GPATCH1, LYSMD1, ATP5PB, MRPL13,
TM7SF2, SMC5, OGDH, PRAMEF17

Cells: HCC95 (Lung Squamous Cell Carcinoma Cell Line)
Setup: Timecourse, 21 Days
Phenotype: cell proliferation
